Tucidinostat_SW 900
Homo sapiens, Harmonizome dataset Tahoe Therapeutics Tahoe 100M Perturbation Atlas

Tucidinostat perturbation in SW 900 cell line (Tahoe Therapeutics)

Set type: drug perturbation
Association: gene-drug perturbation associations by differential expression of gene following drug perturbation
Measurement: gene expression by RNA-seq

Increased expression (100):
- EXT1 (exostosin glycosyltransferase 1)
- PTGS2 (prostaglandin-endoperoxide synthase 2)
- GLIS3 (GLIS family zinc finger 3)
- VCL (vinculin)
- NRG1 (neuregulin 1)
- NTN4 (netrin 4)
- SMAD3 (SMAD family member 3)
- PDLIM5 (PDZ and LIM domain 5)
- PLCB1 (phospholipase C beta 1)
- TBC1D8 (TBC1 domain family member 8)
- SMYD3 (SET and MYND domain containing 3)
- ASAP1 (ArfGAP with SH3 domain, ankyrin repeat and PH domain 1)
- SIPA1L1 (signal induced proliferation associated 1 like 1)
- ABCA1 (ATP binding cassette subfamily A member 1)
- IMMP2L (inner mitochondrial membrane peptidase subunit 2)
- JARID2 (jumonji and AT-rich interaction domain containing 2)
- TMEM156 (transmembrane protein 156)
- PALLD (palladin, cytoskeletal associated protein)
- LOXL2 (lysyl oxidase like 2)
- CDH11 (cadherin 11)
- EGFR (epidermal growth factor receptor)
- HS2ST1 (heparan sulfate 2-O-sulfotransferase 1)
- BICD1 (BICD cargo adaptor 1)
- UBASH3B (ubiquitin associated and SH3 domain containing B)
- DNAH14 (dynein axonemal heavy chain 14)
- AGAP1 (ArfGAP with GTPase domain, ankyrin repeat and PH domain 1)
- PRKCA (protein kinase C alpha)
- DCBLD2 (discoidin, CUB and LCCL domain containing 2)
- NPAS2 (neuronal PAS domain protein 2)
- INTS6 (integrator complex subunit 6)
- NHS (NHS actin remodeling regulator)
- STAU2 (staufen double-stranded RNA binding protein 2)
- FRY (FRY microtubule binding protein)
- ATXN1 (ataxin 1)
- RUNX2 (RUNX family transcription factor 2)
- TTC28 (tetratricopeptide repeat domain 28)
- RAD51B (RAD51 paralog B)
- MBD5 (methyl-CpG binding domain protein 5)
- RANBP17 (RAN binding protein 17)
- EPHA4 (EPH receptor A4)
- PITPNC1 (phosphatidylinositol transfer protein cytoplasmic 1)
- DST (dystonin)
- NRP1 (neuropilin 1)
- MYH9 (myosin heavy chain 9)
- PRKG1 (protein kinase cGMP-dependent 1)
- SDC2 (syndecan 2)
- FNDC3A (fibronectin type III domain containing 3A)
- BICC1 (BicC family RNA binding protein 1)
- SEPTIN9 (septin 9)
- LRMDA (leucine rich melanocyte differentiation associated)
- TOP1 (DNA topoisomerase I)
- PCNX2 (pecanex 2)
- TANC2 (tetratricopeptide repeat, ankyrin repeat and coiled-coil containing 2)
- TGFB2 (transforming growth factor beta 2)
- PPFIBP1 (PPFIB scaffold protein 1)
- HMGA2 (high mobility group AT-hook 2)
- HIVEP2 (HIVEP zinc finger 2)
- AEBP2 (AE binding protein 2)
- TFPI (tissue factor pathway inhibitor)
- GLCCI1 (glucocorticoid induced 1)
- ITPR2 (inositol 1,4,5-trisphosphate receptor type 2)
- NBEA (neurobeachin)
- ZC3H12C (zinc finger CCCH-type containing 12C)
- DUSP16 (dual specificity phosphatase 16)
- MIPOL1 (mirror-image polydactyly 1)
- SLC4A7 (solute carrier family 4 member 7)
- SLC35F3 (solute carrier family 35 member F3)
- RASAL2 (RAS protein activator like 2)
- TRPS1 (transcriptional repressor GATA binding 1)
- CPEB2 (cytoplasmic polyadenylation element binding protein 2)
- NABP1 (nucleic acid binding protein 1)
- HOMER1 (homer scaffold protein 1)
- FLRT2 (fibronectin leucine rich transmembrane protein 2)
- VEGFC (vascular endothelial growth factor C)
- FMN1 (formin 1)
- RAB10 (RAB10, member RAS oncogene family)
- SAMD4A (sterile alpha motif domain containing 4A)
- SLIT2 (slit guidance ligand 2)
- SERTAD2 (SERTA domain containing 2)
- ETV6 (ETS variant transcription factor 6)
- RAB31 (RAB31, member RAS oncogene family)
- SEMA3C (semaphorin 3C)
- CAPRIN2 (caprin family member 2)
- NAV1 (neuron navigator 1)
- TUSC3 (tumor suppressor candidate 3)
- SIPA1L2 (signal induced proliferation associated 1 like 2)
- VPS13B (vacuolar protein sorting 13 homolog B)
- CLIP2 (CAP-Gly domain containing linker protein 2)
- UBE2E3 (ubiquitin conjugating enzyme E2 E3)
- NR3C1 (nuclear receptor subfamily 3 group C member 1)
- EHBP1 (EH domain binding protein 1)
- ZNF644 (zinc finger protein 644)
- HIPK2 (homeodomain interacting protein kinase 2)
- WLS (Wnt ligand secretion mediator)
- KSR1 (kinase suppressor of ras 1)
- NALF1 (NALCN channel auxiliary factor 1)
- RABGAP1L (RAB GTPase activating protein 1 like)
- ATF6 (activating transcription factor 6)
- KLF12 (KLF transcription factor 12)
- NRIP1 (nuclear receptor interacting protein 1)

Decreased expression (100):
GAPDH, HSP90B1, PTMA, HSPA5, MT2A, SQSTM1, AREG, FTL, TMSB10, CANX, VIM, FTH1, CXCL8, NAMPT, HLA-B, FN1, P4HA1, NDRG1, S100A6, RPS6, ERO1A, TPT1, B2M, TMSB4X, RACK1,
RPL26, SFTPA2, IFI27, TFPI2, RPS27, RPLP1, RBPJ, RPL35A, S100A10, RPS19, RPL31, LMNA, RPS12, RPL37, EIF1, RAB1A, RPL37A, GNAS, HILPDA, RPS8, RPS29, PKM, ENO1, P4HB, RPL34,
ELL2, FAM13A, RPS20, SLC5A3, NPM1, RPL12, UBC, RPS24, TPI1, GOLGA4, PLOD2, ITGA1, NAP1L1, POLR2A, RPL23, LOC112694756, RPS21, SLC38A1, RPS27A, IER3, RPL19, RPL11, RPS25, PRRC2C, MARCHF6,
PDIA3, TRIO, IFI6, ARID4B, CTNNB1, RPL36, CALR, SOD2, RPL28, IRF2BP2, RPS16, BHLHE40, RLF, ARL6IP1, RAD21, RPL38, RPL30, TXNIP, PLIN2, RPS5, LGALS1, LOC102724023, NFKBIZ, WDR45B, YWHAZ
